Set: EGFR CPC014 A375 6H:BRD-K70401845-001-02-5:10
Species: Homo sapiens
Database: KEA3, L1000FWD kinase drug targets library
Content: genes that change under drugs that target the kinase (L1000)

Genes (438):
AKR7A2, EHF, TLR4, TXNIP, SCEL, TSPAN7, DIRAS3, ANXA3, HPGD, SLC75A1, RRAS2, PTPRE, CSTA, LPAR6, SESN1, CYTIP, TRDV3, CXCL8, SRC, CHMP4A, COPS7A, SLC1A4, WARS1, PMEPA1, CYP26B1,
DENND1B, EMP2, ZNF652, ZFPM2, ZEB1, CTSW, HEG1, ATF3, PLEK, PQBP1, HSPH1, XPOT, SLC24A3, HERPUD1, KCTD12, IKBKE, PLAC8, CARS1, DEFA5, HAL, LTBP1, C5AR1, MN1, NET1, ASRGL1,
STMN2, BBX, TIMM9, OAT, DIPK1A, COCH, TNC, BAX, AKR1C3, GDF15, CKAP4, NETO2, TMBIM6, NAP1L3, IFI44, KRAS, CSRP2, CPM, GATA3, P4HTM, IL2RG, PLK1, ASNS, WNT5A, GRB10,
TNFSF10, CLEC11A, COL14A1, TFPI2, CD1D, EPYC, CALM1, MT1M, FUS, RASGRP1, IGFBP3, SLC2A2, HSP90B1, XPO7, OSBPL10, MCL1, SELENBP1, CLDN10, NRIP3, ACP1, MTHFD2, RSL24D1, C2CD2, ADRB2, HSPA1A,
TMEM164, CDH19, AKR7A3, EIF2S2, SORBS1, RHCG, S100A2, DDX3Y, SGCE, CGA, SHMT2, FHL1, ITGA8, ARID4B, ARHGEF2, MPP1, HLA-F, ADA, DDIT3, DBI, ATP1A2, HLA-DRA, TRD, VDAC1, ENPP4,
TMPRSS3, HMGCS1, MFAP5, PSMD2, THBS1, TIMP3, TNS1, PCLAF, MOCOS, EPRS1, C4BPB, DUT, CCND1, FAP, PRG2, COG2, TENT5A, SARS1, OPHN1, APOD, NEFH, CCPG1, BMP4, TPSAB1, GTPBP8,
CAV2, ECI1, BIRC2, LGALS3, AHR, SMAD1, NXN, COBL, PDZK1IP1, GLB1L2, NAT8, TACSTD2, MARS1, MAGEA6, PLBD1, SLC38A1, PSAT1, SERPINB4, CHI3L1, ARHGAP17, IGFBP5, KLF4, MAP7, CD99, POF1B,
CDC20, EFEMP1, KRT7, TXNDC9, FOS, SMURF2, LOX, PLOD2, TNFAIP3, MRPL42, IL1A, HNRNPM, MAF, RNF24, CITED1, S100B, PAPSS2, HLA-B, BCL11A, CXCL13, ADGRA3, ARHGAP15, PSPH, SPRED2, DHRS2,
BMI1, CCL20, NUAK1, ARL6IP1, H2AC6, PYCR1, ATF4, KLF11, GLUL, MYC, ALOX5, IGFBP7, SOD2, F11R, XYLT1, GPX3, SLCO1B3, EPHA2, GUCY1A1, CXCL5, FBP1, GOT1, DOCK4, MACF1, CHL1,
SDC3, PDXK, SLC1A5, AARS1, FST, ISG20, TRIB3, SCGB2A2, DICER1, FABP7, PI3, MMP9, OLFM1, FGFR3, CFD, HBB, CLDN3, BASP1, GIMAP6, COX7A2L, PLCB1, CTH, SPINT2, GSN, EVI2A,
CCNB1IP1, UAP1, TKT, ZW10, ITGB2, PIP5K1B, PIEZO2, PLP1, APOA1, SLC16A3, ASS1, NARS1, SDC1, TNNT1, PRUNE2, CTBS, ENC1, FADS1, H2AZ2, NIBAN1, DDIT4, TSC22D3, PTGIS, CHST15, NUPR1,
PLAGL1, BCL2A1, CD24, ME1, CEACAM5, GREM1, SERPINB3, GNAS, CRYAB, PTPRD, IFI27, PDLIM5, SLC26A2, PMAIP1, SERPINA3, IRS2, GULP1, GYG2, CCDC86, COL15A1, HMOX1, HLA-G, STC2, LEPR, MECOM,
MTA1, OLFM4, MGLL, ALCAM, FRZB, KLHL9, SPR, PSCA, PPOX, ID4, JAG1, ELF1, SCD5, NR0B1, SLC7A11, CBS, FGG, TNFAIP6, PTGES, PRNP, LHX2, TPSB2, VWA5A, ARPC1B, ICAM2,
MLF1, MMD, CXADR, ALDOB, FMO2, MMP12, NR5A2, PXDN, CPA3, EFHC1, RGS5, CXCL12, GREB1, FABP1, CLIP2, NMB, ASCL1, ITGB3, PLIN2, HOPX, IGHM, CD81, THBD, SCGB2A1, PHGDH,
SMS, KRT5, NAMPT, CEBPG, FGL2, HYAL1, SERPINI1, RBCK1, YARS1, PODXL, PCK2, LGALS1, RARRES2, GATM, FIS1, OPN3, FKBP11, HAX1, GPM6B, XBP1, LIMCH1, IGL, INHBE, JCHAIN, PLCB3,
GFPT1, FADS2, IRX5, TPD52L1, BEX1, SPP1, HS2ST1, TMEM158, CDC42EP3, CAP2, CXCL14, MX1, ROR1, DESI2, NTRK2, SCGB1D2, POU2AF1, PLEKHM1, ANKRD10, CADM1, HSPA13, ELN, LPL, CITED2, HSD11B1,
LBH, MAGEA3, GRB14, ATXN1, CA12, FOSL1, MGAM, SLC7A7, DPYD, ENOPH1, CTDSPL2, GARS1, SERPING1, ZBTB16, ID1, MAPK6, EXT1, SYNM, MXRA5, ITFG1, FYN, TFRC, ARG2, ALDH1A3, PURA,
ATF5, COL5A2, CD200, IARS1, MATN2, KRT18, ANOS1, RBKS, CTSB, FABP4, ASGR2, SPRY2, TPPP3
